# Pasireotide (acetate)_NCI-H596

Organism: Homo sapiens
Source: Harmonizome dataset Tahoe Therapeutics Tahoe 100M Perturbation Atlas
Set type: drug perturbation
Association: gene-drug perturbation associations by differential expression of gene following drug perturbation
Measurement: gene expression by RNA-seq

Pasireotide (acetate) perturbation in NCI-H596 cell line (Tahoe Therapeutics)

Increased expression (96):
AKAP12, EGFR, PDE10A, GBE1, PTK2, EHBP1, SEPTIN9, ASPH, TBC1D8, LAMC2, SLTM, IGF2, OSBPL8, THSD4, SMAD3, SBF2, MYO1E, PLCB4, SMURF1, NAV2, DSPP, RAB1A, TRIO, TANC2, AGO3,
MYO10, BOD1L1, IGF1R, CHST11, RAD51B, PRKCA, DNAJC5, MT2A, ITGA2, SRPK2, HMGA2, OSMR, SERPINE1, PICALM, APLP2, IMMP2L, ERRFI1, RAI14, SPATS2L, RALGAPA2, TXNRD1, ATP1B1, FNDC3B, ANKIB1, PITPNC1,
DOCK4, MED13L, ASH1L, UACA, PABPC1, PRRC2C, VMP1, DOCK5, MKLN1, HIVEP2, ZSWIM6, PARD3, RBM25, GLIS3, ZBTB20, PRKG1, GPHN, SAMD4A, NALF1, NF1, NR3C1, RPS8, MYH9, SEMA3A, CDH13,
IGF2BP2, GRB10, UBE2E2, ADGRB3, CNKSR3, RPS12, GPC6, MRPS6, MYOF, MYCBP2, MDGA2, FAT1, ATP2B1, NKD1, TXNIP, ANKHD1, ZNF609, NAP1L1, RBM39, HNRNPA2B1, NAMPT

Decreased expression (100):
- GAPDH (glyceraldehyde-3-phosphate dehydrogenase)
- FN1 (fibronectin 1)
- VIM (vimentin)
- PDE4D (phosphodiesterase 4D)
- HSP90B1 (heat shock protein 90 beta family member 1)
- HSPA5 (heat shock protein family A (Hsp70) member 5)
- SLC2A3 (solute carrier family 2 member 3)
- TMSB10 (thymosin beta 10)
- PDE3A (phosphodiesterase 3A)
- MMAB (metabolism of cobalamin associated B)
- PTMA (prothymosin alpha)
- CANX (calnexin)
- PGK1 (phosphoglycerate kinase 1)
- RPL26 (ribosomal protein L26)
- YWHAZ (tyrosine 3-monooxygenase/tryptophan 5-monooxygenase activation protein zeta)
- HDLBP (high density lipoprotein binding protein)
- MACF1 (microtubule actin crosslinking factor 1)
- PSD3 (pleckstrin and Sec7 domain containing 3)
- IGFBP5 (insulin like growth factor binding protein 5)
- DPP10 (dipeptidyl peptidase like 10)
- NFAT5 (nuclear factor of activated T cells 5)
- DST (dystonin)
- ERO1A (endoplasmic reticulum oxidoreductase 1 alpha)
- EFNA5 (ephrin A5)
- SNTB1 (syntrophin beta 1)
- POTEF (POTE ankyrin domain family member F)
- RTN4 (reticulon 4)
- NRXN3 (neurexin 3)
- CALR (calreticulin)
- RPS6 (ribosomal protein S6)
- MAML3 (mastermind like transcriptional coactivator 3)
- CD44 (CD44 molecule (IN blood group))
- MORF4L2 (mortality factor 4 like 2)
- CD55 (CD55 molecule (Cromer blood group))
- SMYD3 (SET and MYND domain containing 3)
- KMT2C (lysine methyltransferase 2C)
- PTPN14 (protein tyrosine phosphatase non-receptor type 14)
- OGA (O-GlcNAcase)
- HSP90AB1 (heat shock protein 90 alpha family class B member 1)
- GOLGA4 (golgin A4)
- KIF5B (kinesin family member 5B)
- LIMS1 (LIM zinc finger domain containing 1)
- CEP170 (centrosomal protein 170)
- AHNAK (AHNAK nucleoprotein)
- REV3L (REV3 like, DNA directed polymerase zeta catalytic subunit)
- ANTXR2 (ANTXR cell adhesion molecule 2)
- OXR1 (oxidation resistance 1)
- NDRG1 (N-myc downstream regulated 1)
- RPL35A (ribosomal protein L35a)
- UBE2D3 (ubiquitin conjugating enzyme E2 D3)
- EXT1 (exostosin glycosyltransferase 1)
- P4HB (prolyl 4-hydroxylase subunit beta)
- ZNF292 (zinc finger protein 292)
- IGFBP3 (insulin like growth factor binding protein 3)
- LDHA (lactate dehydrogenase A)
- GLG1 (golgi glycoprotein 1)
- KCNQ5 (potassium voltage-gated channel subfamily Q member 5)
- DLG1 (discs large MAGUK scaffold protein 1)
- SLC38A1 (solute carrier family 38 member 1)
- WDFY3 (WD repeat and FYVE domain containing 3)
- TMEM165 (transmembrane protein 165)
- RABGEF1 (RAB guanine nucleotide exchange factor 1)
- ROCK1 (Rho associated coiled-coil containing protein kinase 1)
- TGFBI (transforming growth factor beta induced)
- TPR (translocated promoter region, nuclear basket protein)
- DCBLD2 (discoidin, CUB and LCCL domain containing 2)
- COL6A3 (collagen type VI alpha 3 chain)
- SPIDR (scaffold protein involved in DNA repair)
- KCNMA1 (potassium calcium-activated channel subfamily M alpha 1)
- ACTG1 (actin gamma 1)
- P4HA1 (prolyl 4-hydroxylase subunit alpha 1)
- FTL (ferritin light chain)
- ZFAND3 (zinc finger AN1-type containing 3)
- ANKRD12 (ankyrin repeat domain 12)
- ADAMTS6 (ADAM metallopeptidase with thrombospondin type 1 motif 6)
- COL5A2 (collagen type V alpha 2 chain)
- INHBA (inhibin subunit beta A)
- TNKS (tankyrase)
- SEPTIN7 (septin 7)
- RBPJ (recombination signal binding protein for immunoglobulin kappa J region)
- KTN1 (kinectin 1)
- LTBP1 (latent transforming growth factor beta binding protein 1)
- TPT1 (tumor protein, translationally-controlled 1)
- ENO1 (enolase 1)
- RPLP1 (ribosomal protein lateral stalk subunit P1)
- USP34 (ubiquitin specific peptidase 34)
- B2M (beta-2-microglobulin)
- ESYT2 (extended synaptotagmin 2)
- BPTF (bromodomain PHD finger transcription factor)
- KMT2E (lysine methyltransferase 2E (inactive))
- PTPN12 (protein tyrosine phosphatase non-receptor type 12)
- JMJD1C (jumonji domain containing 1C)
- MAGI2 (membrane associated guanylate kinase, WW and PDZ domain containing 2)
- SH3KBP1 (SH3 domain containing kinase binding protein 1)
- HSP90AA1 (heat shock protein 90 alpha family class A member 1)
- COL6A1 (collagen type VI alpha 1 chain)
- ITGB1 (integrin subunit beta 1)
- LOC102724023 (glutamine amidotransferase class 1 domain containing 3B)
- DSCAM (DS cell adhesion molecule)
- FLNB (filamin B)
